Set: MAGEE1
Species: Homo sapiens
Database: Harmonizome dataset CM4AI KOLF21J CRISPRi Gene Perturbation Atlas
Description: melanoma antigen family E1. This gene encodes an alpha-dystrobrevin-associated MAGE (melanoma-associated antigen) protein, which is a member of the MAGE family. The protein contains a nuclear localization signal in the N-terminus, 30 12-amino acid repeats beginning at nt 60 with the consensus sequence ASEGPSTSVLPT, and two MAGE domains in the C-terminus. It may play a signaling role in brain, muscle, and peripheral nerve. This gene is located on X chromosome in a region containing loci linked to mental retardation. [provided by RefSeq, Mar 2010] (NCBI Entrez Gene Database, 57692)
Set type: gene perturbation
Association: gene-gene perturbation associations by differential expression of gene A following perturbation of gene B
Measurement: gene expression by RNA-seq

Increased expression (274):
CLEC12A, OR10A3, MCM2, ACCS, LRRC56, UCP3, SLC22A13, SLC16A8, FAM90A1, GABRA4, SSTR5, TNFSF13, SHCBP1L, HYAL3, HES5, HTR6, NPAP1, FAM167B, ACTG2, SLC16A11, CYP2E1, TNFRSF6B, NXPH3, PCDHB4, FOXA2,
WNT3A, HGD, FCRL5, GPR22, CCDC85A, TRPC5OS, MYO16, SULT6B1, ZAP70, TP53TG5, SP6, SPX, GAD2, SLC10A6, EPHB3, PRSS22, SNAI2, IL2RB, BFSP2, BIRC3, GADL1, MS4A18, ARRDC4, KCNE4, MROH6,
SYCE3, IFI6, NUDT18, NCCRP1, TBATA, STOML1, NRSN1, SPMAP2L, RNF227, JAML, DNAAF8, HJV, MATCAP2, H3C1, TLE7, GNGT2, CD300LF, CCER2, TAF9B, APOBEC3H, SPACDR, ODAPH, SPMIP10, EPCIP, ZNF593OS,
RAMACL, CTXND1, GREP1, SMIM31, EZHIP, DNAAF6, PPDPFL, TEX46, GSTT4, ABCC11, TRIM31, WDR64, LGALS7B, CCDC13, OR5H2, IZUMO4, FPR3, HBA2, LOX, XPNPEP2, COX4I2, HLF, RNF17, RHOXF2B, IRF5,
IRF4, GPR37L1, HTR3C, PARVG, HNF1B, LTF, GTSF1, TLR3, KCNAB3, MSX1, IDO2, PEX12, CHRD, STKLD1, DSPP, AZIN2, AMMECR1L, EDN2, ZNF541, CERKL, SYNE3, KCNS1, BTNL9, C11orf91, CLRN1,
HSPA1L, KLF1, WFDC1, GAB4, CLEC4A, HEMGN, JAKMIP1, CALML6, C17orf107, APOB, PCDHGB4, PCDHGB2, LRRC46, GFI1B, KCNK3, RSAD2, ARHGAP20, GOLGA6D, SPATA3, MEFV, MYH7B, CSF1R, CLEC1A, SERPINB8, MEIS1,
ADCY4, STRC, GOLGA8G, GOLGA8H, GOLGA8T, CCDC170, EIF4E1B, SOSTDC1, SDS, TREH, FIBIN, LMOD2, CCL18, BCO1, ZNF843, PHOX2A, HLA-DOB, CFAP61, RASL11A, TPPP3, DLX5, GSDMC, FGF18, A1CF, POTEF,
FUT6, NLRP3, RP1, VTCN1, SFN, LANCL3, KCNJ10, LPA, ANKRD2, CD80, ICAM5, NLRP6, SLCO1C1, MST1, LRRC74A, PGM5, TBC1D26, CD38, PADI1, LPAR5, CD8A, STMND1, GREM1, ABCA13, FADS6,
SLX1A, NELL1, ADRA1A, APOM, TPRA1, PAM16, SHISA7, PPP1R3C, RPUSD1, ORMDL1, DUSP23, TAB2, FHIP1A, PHF21A, MYOF, PNRC1, RNF168, PLD6, MEI1, NKD2, RBL2, STAM, RBM47, FAM199X, ACOT9,
TBCE, GTPBP4, SYF2, MMP24OS, BSDC1, FAM149A, SLC35F5, TP53INP2, IQCN, C1orf52, SLC38A6, UCHL1, SYNGR2, TRRAP, PLXNB1, RUSC2, NXN, PEX3, SPEN, UBE4A, H2AC16, TIMM17A, PRRC2C, TRPS1, TMF1,
UBR5, RNF146, TMEM63C, SPTBN2, FRMD1, CCL28, CRYBB1, KREMEN2, MAX, RNF24, KCNH4, OTUB2, RIPOR1, YTHDF3, PTPRN2, ECHDC3, WIPI1, TNKS2, TXNDC12, REPS1, BBIP1, TEAD4, CEP131, VLDLR

Decreased expression (138):
- CR1 (complement C3b/C4b receptor 1 (Knops blood group))
- INHBE (inhibin subunit beta E)
- EPO (erythropoietin)
- SYCP1 (synaptonemal complex protein 1)
- SMPDL3A (sphingomyelin phosphodiesterase acid like 3A)
- DDX47 (DEAD-box helicase 47)
- CNBD2 (cyclic nucleotide binding domain containing 2)
- TMEM150B (transmembrane protein 150B)
- GNG8 (G protein subunit gamma 8)
- IZUMO1 (izumo sperm-oocyte fusion 1)
- BIK (BCL2 interacting killer)
- CATSPER4 (cation channel sperm associated 4)
- UBE2D4 (ubiquitin conjugating enzyme E2 D4)
- REC114 (REC114 meiotic recombination protein)
- CLPSL1 (colipase like 1)
- PTX3 (pentraxin 3)
- CRYGN (crystallin gamma N)
- MGARP (mitochondria localized glutamic acid rich protein)
- MMP28 (matrix metallopeptidase 28)
- SLC5A11 (solute carrier family 5 member 11)
- HYKK (hydroxylysine kinase)
- HLA-DPA1 (major histocompatibility complex, class II, DP alpha 1)
- SPN (sialophorin)
- SMCO2 (single-pass membrane protein with coiled-coil domains 2)
- PAX7 (paired box 7)
- PNMA6A (PNMA family member 6A)
- CDAN1 (codanin 1)
- GABRA2 (gamma-aminobutyric acid type A receptor subunit alpha2)
- GABRG1 (gamma-aminobutyric acid type A receptor subunit gamma1)
- PRRT1 (proline rich transmembrane protein 1)
- GARIN6 (golgi associated RAB2 interactor family member 6)
- SMIM17 (small integral membrane protein 17)
- TTLL13 (tubulin tyrosine ligase like 13)
- SPAG4 (sperm associated antigen 4)
- SCD5 (stearoyl-CoA desaturase 5)
- TPI1 (triosephosphate isomerase 1)
- ABCA2 (ATP binding cassette subfamily A member 2)
- GSG1L (GSG1 like)
- CFAP44 (cilia and flagella associated protein 44)
- EFCC1 (EF-hand and coiled-coil domain containing 1)
- EXD1 (exonuclease 3'-5' domain containing 1)
- C2orf72 (chromosome 2 open reading frame 72)
- JHY (junctional cadherin complex regulator)
- C5 (complement C5)
- CDH12 (cadherin 12)
- TCEANC (transcription elongation factor A N-terminal and central domain containing)
- TCIRG1 (T cell immune regulator 1, ATPase H+ transporting V0 subunit a3)
- SNTA1 (syntrophin alpha 1)
- TCF24 (transcription factor 24)
- CXCR6 (C-X-C motif chemokine receptor 6)
- RGS22 (regulator of G protein signaling 22)
- DCDC2B (doublecortin domain containing 2B)
- IL15 (interleukin 15)
- LDHB (lactate dehydrogenase B)
- PIK3AP1 (phosphoinositide-3-kinase adaptor protein 1)
- PSMG3 (proteasome assembly chaperone 3)
- ECD (ecdysoneless cell cycle regulator)
- SFXN2 (sideroflexin 2)
- POU6F1 (POU class 6 homeobox 1)
- AGAP4 (ArfGAP with GTPase domain, ankyrin repeat and PH domain 4)
- EMX1 (empty spiracles homeobox 1)
- SLC4A3 (solute carrier family 4 member 3)
- MPZ (myelin protein zero)
- CPEB2 (cytoplasmic polyadenylation element binding protein 2)
- APCDD1L (APC down-regulated 1 like)
- CASP9 (caspase 9)
- PJVK (pejvakin)
- NCOR2 (nuclear receptor corepressor 2)
- KIF15 (kinesin family member 15)
- BTD (biotinidase)
- SRP9 (signal recognition particle 9)
- FBXO6 (F-box protein 6)
- TMEM200C (transmembrane protein 200C)
- UBAP1L (ubiquitin associated protein 1 like)
- SYP (synaptophysin)
- WFIKKN1 (WAP, follistatin/kazal, immunoglobulin, kunitz and netrin domain containing 1)
- KLC4 (kinesin light chain 4)
- CNOT3 (CCR4-NOT transcription complex subunit 3)
- NDUFB2 (NADH:ubiquinone oxidoreductase subunit B2)
- ZNHIT2 (zinc finger HIT-type containing 2)
- TAF4B (TATA-box binding protein associated factor 4b)
- RSPH9 (radial spoke head component 9)
- VPS13B (vacuolar protein sorting 13 homolog B)
- DOK5 (docking protein 5)
- INTS10 (integrator complex subunit 10)
- ZSCAN21 (zinc finger and SCAN domain containing 21)
- ZNF749 (zinc finger protein 749)
- DHX36 (DEAH-box helicase 36)
- MAD1L1 (mitotic arrest deficient 1 like 1)
- TFE3 (transcription factor binding to IGHM enhancer 3)
- FAM24B (family with sequence similarity 24 member B)
- PCDH9 (protocadherin 9)
- AHCY (adenosylhomocysteinase)
- HSPA12B (heat shock protein family A (Hsp70) member 12B)
- FKBP1B (FKBP prolyl isomerase 1B)
- ZNF792 (zinc finger protein 792)
- DOLPP1 (dolichyldiphosphatase 1)
- EIF3K (eukaryotic translation initiation factor 3 subunit K)
- ZNF827 (zinc finger protein 827)
- S100A6 (S100 calcium binding protein A6)
- NOL7 (nucleolar protein 7)
- CLMB (calcimembrin)
- TOMM40L (translocase of outer mitochondrial membrane 40 like)
- LPIN3 (lipin 3)
- NOL3 (nucleolar protein 3)
- TTC6 (tetratricopeptide repeat domain 6)
- FGD1 (FYVE, RhoGEF and PH domain containing 1)
- PIGF (phosphatidylinositol glycan anchor biosynthesis class F)
- DDX59 (DEAD-box helicase 59)
- CYBC1 (cytochrome b-245 chaperone 1)
- C19orf12 (chromosome 19 open reading frame 12)
- ACTR2 (actin related protein 2)
- RBM45 (RNA binding motif protein 45)
- SLIRP (SRA stem-loop interacting RNA binding protein)
- BOD1L1 (biorientation of chromosomes in cell division 1 like 1)
- ZFP90 (ZFP90 zinc finger protein)
- CHCHD1 (coiled-coil-helix-coiled-coil-helix domain containing 1)
- POU2F1 (POU class 2 homeobox 1)
- TAF1D (TATA-box binding protein associated factor, RNA polymerase I subunit D)
- PLCH1 (phospholipase C eta 1)
- GBA2 (glucosylceramidase beta 2)
- FAM234A (family with sequence similarity 234 member A)
- NAA60 (N-alpha-acetyltransferase 60, NatF catalytic subunit)
- KPNA5 (karyopherin subunit alpha 5)
- KCNK17 (potassium two pore domain channel subfamily K member 17)
- ADAMTS13 (ADAM metallopeptidase with thrombospondin type 1 motif 13)
- TINF2 (TERF1 interacting nuclear factor 2)
- FBLL1 (fibrillarin like rRNA 2'-O-methyltransferase 1)
- FBXW9 (F-box and WD repeat domain containing 9)
- GPC4 (glypican 4)
- TMEM43 (transmembrane protein 43)
- NMU (neuromedin U)
- NUDT4B (nudix hydrolase 4B)
- PAFAH1B2 (platelet activating factor acetylhydrolase 1b catalytic subunit 2)
- SMNDC1 (survival motor neuron domain containing 1)
- RHBDL2 (rhomboid like 2)
- NANS (N-acetylneuraminate synthase)
- CRABP2 (cellular retinoic acid binding protein 2)
